# Genes Up-Regulated In Expression In Cerebrum Of 22 Wk R6/1 HD Mice GSE3621

Organism: Homo sapiens
Source: Enrichr library HDSigDB Human 2021
Set type: gene signatures collected for Huntington's disease research
Resource: https://www.hdinhd.org/

Genes (234):
PARP12 PRR35 TMPO RANBP17 BAZ2B BEX2 THOC2 CD2AP CTBP2 PRRG1 CIRBP IFIT1B EBF1 MSN NAV2 ATF5 XPO4 HFE STK3 OASL2P ACY3 FAHD2A IFIT1 USP18 MKLN1
ZNF367 PPP2R5C SNX6 FBL HNRNPR MIX23 ANAPC1 SNX12 NUP98 TRIM25 SFMBT2 LHFPL2 CBX4 PPP1R3E CAST IFI27L2 CDC23 IFITM1 RHOJ RBBP6 USP41P NEMP2 SHMT2 FAHD2B SERPING1
TSPAN4 RWDD3 GBP7 CADM3 MNDA IFITM2 DDX46 FMC1 SKAP2 WAPL POLR2A TMEM238 RNPEP PRXL2C SIN3B IFIH1 MTCH2 FMOD QSOX1 EHD1 POP4 ZFP28 PDGFD RCOR3 CP
PARVA POLG2 BEX4 MINDY1 NFIA ACOT1 PSME1 DDR2 GJC2 RASGRF1 CIDEA ANGPT1 CKS1B CNTN6 MBTPS2 ZIC3 MYT1 TXNDC9 ARMCX5 RSPH3 GADD45GIP1 FAM177A1 SAP30 PARD6G ACOT2
PAX6 APOD RPRD1A PKIB ZMYM3 NFYA OTUD7B NMI BEX1 H2AC4 TCERG1 PXN NSD1 STAT1 SETD3 CCDC82 VIM LGALS3BP YY2 GUF1 PRDM2 HPGD TRNAU1AP MACROD1 S100B
CLEC14A SELENOM EIF2S2 RBIS CD70 RPS20 H2AC8 KCNE5 GPR62 LCMT2 CAPN10 MARCKS NFXL1 XRN2 H1-2 TGFBR3 H3-3A GBP2 MYCBP2 IGF2 IGFBP2 COL9A3 ARMC8 PDE1C RTP4
MAB21L1 FAM13A CAPRIN2 GGACT IFI35 IFI27 BNIP2 ZNF521 XPA ZNF655 SLC6A15 GBP3 ZFPM2 TRMT2B CHDH NTF3 ATP10D CKS2 HIF1A SMG1 PYHIN1 FBXO44 NVL SCAPER RGS13
CD82 KANK2 UNCX IFI27L1 ETFBKMT NCOR1 FMC1-LUC7L2 SUMF2 TRUB2 BRCA1 RFC3 B2M SRD5A3 ATAD2B PLA2G4A MRI1 SKOR1 MEIS1 SRSF6 HMGN5 CAMK2D SLC7A3 TIPIN SCO2 HM13
GBP4 GBP1 SGMS2 XKR6 LCORL SRSF7 ZNF250 LGALS2 H3-5 PGPEP1 NFE2L3 ZIC5 ABCA1 DUSP16 PPOX PCDHB3 ST18 LAMA1 ERMARD IFITM3 SMC4 LPP SRP9 OPTN NPAT
RDX BMP5 ECE2 TSPO ONECUT2 LINC01089 IFIT3 GNG11 ASL

Study: GSE3621
